Gene set: Genes Down-Regulated In HD Markers In hESCs GSE34201
Species: Homo sapiens
Database: Enrichr library HDSigDB Human 2021
Study: GSE34201
Set type: gene signatures collected for Huntington's disease research
Resource: https://www.hdinhd.org/

Genes (272):
RAB15, DPPA5, CLEC4G, MTDH, GALR2, TBC1D23, TBX1, HLA-DRB5, UBC, RPSA2, HMGB1, ZDHHC22, FGF13, THY1, NKX6-2, USP9Y, PEDS1, TMEM263, SLC26A6, SPRY4, NECTIN1, MRPL38, PLPP2, LMOD3, DPPA3,
GOLT1B, HLA-DRB1, ASB8, ETV4, AGPAT2, ERAS, EPHX1, SCGB3A2, CCL28, ZNF770, ANKLE1, RPSA, USP48, MED25, DRC4, IFRD1, CCL26, NFATC1, VASH2, BCL11B, PPARGC1B, CHPT1, FGF2, SLC22A23, PHB2,
C1S, SYNGR3, KBTBD8, LRRFIP1, DTWD2, ARRB1, PRKAR1B, GSE1, DNMT3A, SOX18, HAS3, THAP1, SOX8, HNRNPDL, PRDM14, MMP10, GDF3, FGF19, JAG2, DUSP5, USP44, TPM4, ZSCAN2, GCGR, SERPINB1,
FLVCR1, EID2B, RNF212, NAP1L1, WDR11, GPAM, PEBP1, L1TD1, PCSK9, P4HA1, FOXD1, MYO19, AK2, RFX1, RFLNB, ETV6, CLDN14, BRWD3, WDR72, HBA1, WSB2, SARS2, CGB5, ORM2, NLRP7,
ELOB, SEC11C, FXYD5, CAMKK2, RRAGB, COX7A1, ASB7, AK4, PCDHA3, RBPJ, ICE2, GABBR2, TEX14, ING5, HSPB8, SSTR2, CBR3, SOCS2, IRX4, CALCR, RBM47, KCNH6, CHST8, LHX3, ORM1,
MAP2K3, NPTX1, RASGRP2, SEPTIN5, THBS2, VSNL1, ERCC8, CXCL5, DPPA2, NLRP12, CGB1, GABRB3, LHX4, CGB8, AJAP1, FAM169A, AK4P3, DLD, SOCS1, SLC35D3, FXYD7, B4GALT6, LCK, CD9, DPEP3,
ANKRD34B, FOXJ1, TMEM201, NANOG, CGB3, SYPL2, KCND2, PSRC1, NANOGP8, MRPL57, ZFP42, LRRTM1, CGAS, DGCR8, RAB34, SLC39A8, COL7A1, MALL, PRKCA, SPTSSB, GCNT2, NLRP2, NUP50, CABP7, SUSD2,
SOX4, CGB2, PAK2, NANOGP1, TUBA4A, ETV5, IKBIP, MRPL19, ADRM1, ADAMTS8, NUS1, LHB, ATXN7L2, AGL, DIDO1, GNPNAT1, PAICS, PRR35, TEAD4, SYNGR1, LINC01089, TSLIG1, SBDS, MIB2, XAB2,
SLC10A4, FAM227B, BCOR, GALNT9, RORB, SGSH, HBA2, PPIA, PEDS1-UBE2V1, ASPSCR1, UCKL1, CNTN4, OSBPL8, RHOB, NAB2, MN1, IQGAP1, MSH2, TNFRSF8, XPNPEP3, CBX4, ALKAL2, MEST, CXCL6, ETNK1,
AKAP1, LY6E, HK1, ABHD12B, PIWIL2, CCDC137, TSPAN13, FXYD1, CD19, KCTD10, GLB1L3, UTF1, FAM124A, SCARF2, CGB7, SLCO4C1, RESF1, TRIOBP, SNORA64, PKIB, ARHGDIA, LAPTM4A, TERF1, P2RX2, TMT1A,
BUB1B, HLA-DRB3, ECEL1, SLC38A2, HLA-DRB4, LARP4, CHST9, RBM46, SRY, KHDC3L, ZBTB44, ZNF398, PLEKHA2, HPDL, ETFBKMT, NOP2, CA4, HSPA5, IDO1, WIF1, GMPPA, PYGL
